Organism: Homo sapiens
Source: Harmonizome dataset Carcinogenome Chemical Perturbation Carcinogenicity Signatures
Set type: small molecule perturbation
Association: gene-small molecule perturbation associations by differential expression of gene following small molecule perturbation
Measurement: gene expression by L1000 assay

Increased expression (17):
- GPER1 (G protein-coupled estrogen receptor 1)
- MOK (MOK protein kinase)
- CBR3 (carbonyl reductase 3)
- MLLT11 (MLLT11 transcription factor 7 cofactor)
- ABCC5 (ATP binding cassette subfamily C member 5)
- HERC6 (HECT and RLD domain containing E3 ubiquitin protein ligase family member 6)
- INPP4B (inositol polyphosphate-4-phosphatase type II B)
- BAD (BCL2 associated agonist of cell death)
- TBPL1 (TATA-box binding protein like 1)
- SQOR (sulfide quinone oxidoreductase)
- ABHD6 (abhydrolase domain containing 6, acylglycerol lipase)
- CEBPZ (CCAAT enhancer binding protein zeta)
- CDPF1 (cysteine rich DPF motif domain containing 1)
- LOC122526780 (uncharacterized LOC122526780)
- PRR15L (proline rich 15 like)
- CCNF (cyclin F)
- STIMATE (STIM activating enhancer)

Decreased expression (11):
- FGFR4 (fibroblast growth factor receptor 4)
- LDHD (lactate dehydrogenase D)
- ST6GALNAC2 (ST6 N-acetylgalactosaminide alpha-2,6-sialyltransferase 2)
- CHMP4B (charged multivesicular body protein 4B)
- FAIM (Fas apoptotic inhibitory molecule)
- CCNB2 (cyclin B2)
- DERA (deoxyribose-phosphate aldolase)
- RNF167 (ring finger protein 167)
- TLR4 (toll like receptor 4)
- PKIG (cAMP-dependent protein kinase inhibitor gamma)
- GNAS (GNAS complex locus)

Set: CRCGN014_HEPG2_24H:L11
safrole 40.2 um perturbation at 24 h in HEPG2 (Carcinogenome)
